Organism: Homo sapiens
Source: Enrichr library Sciplex Drug Perturbation Signatures 2025
Set type: genes differentially expressed after treatment with a drug or compound
Resource: https://jaspar.elixir.no/

Up-regulated or higher (499):
ABCA3, ABCG1, ABHD12, ABHD2, ABR, ACTG1, ACTN4, ACTR2, ADAM10, ADAR, ADISSP, AFF4, AGPAT3, AKT1, ALCAM, ALMS1, ANAPC16, ANKRD17, ANKRD50, ANLN, ANO6, AP4E1, APBB2, APOD, APPL2,
ARF1, ARHGAP35, ARID4B, ARRDC1, ASAP2, ASH1L, ASS1, ATOSA, ATP11A, ATP2B1, ATP6AP1, ATP6V0D1, ATRX, AUTS2, BACE1, BAZ1A, BAZ2A, BCAS1, BCL2, BCL2L1, BCL7A, BLTP2, BPTF, BRCA2, BRI3BP,
BTBD7, BTN3A3, CADM1, CALCR, CALM1, CAP1, CBFA2T3, CCAR1, CCND1, CCT3, CD63, CDC42BPB, CDK19, CDK4, CDPF1, CENPB, CHD4, CLDN3, CLDN4, CLIP1, CLOCK, CLPTM1, CLTC, CNKSR3, COBLL1,
COG6, COX4I1, COX5B, COX6C, COX8A, CPA6, CSDE1, CSNK1G2, CTNND2, CTSD, CTTN, CUEDC1, CUX1, CXXC5, CYB561, CYBA, CYP20A1, DARS1, DCAF5, DCLK1, DCTN1, DDX24, DDX27, DDX41, DEK,
DHCR7, DLG1, DNAJB6, DNAJC13, DNMT1, DOCK6, DPY30, DPYD, DST, DTNA, DYNC1H1, DYNLL2, E2F6, EEF1A2, EEF1D, EEF2, EIF4G1, EML4, ENO1, ENPP1, ENSA, EP300, EP400, EPB41L5, EPHA4,
EPRS1, EPS8L2, ERBIN, ESR1, EVL, FAM120A, FARP2, FAT1, FAU, FBP1, FBXO28, FLNB, FLOT2, FNDC3B, FOXK2, FOXO3, FZR1, GALNT1, GAPDH, GDNF, GFPT1, GLRA3, GNA11, GNA13, GNAS,
GNB2, GPALPP1, GPATCH2, GPHN, GPHRA, GRB2, GTPBP4, H3-3B, HADHA, HDLBP, HERC4, HIPK2, HNRNPA1, HRNR, HS6ST3, HSP90AA1, HUWE1, IGFBP4, INF2, INO80D, INTS8, ITCH, ITSN2, JMY, JUP,
KDM2A, KDM4C, KDM5A, KIAA0232, KIF11, KIF16B, KLC1, KLHDC10, KMT2A, KPNA4, KPNB1, KRIT1, KRT8, KRT80, LAMP1, LARP1, LARP1B, LCOR, LLGL2, LMBR1, LMX1B, LOC112694756, LRP11, LTAP1, MAP3K11,
MAP4K3, MARVELD2, MAVS, MDGA2, MDM2, MED12, MED13, MGA, MICU2, MKRN1, MLXIP, MPRIP, MRFAP1, MRPL13, MRPS18B, MTDH, MTR, MYL12B, MYO5A, MYO5C, MYOF, MZT2A, MZT2B, NAA25, NAV1,
NBPF10, NCOA2, NCOA3, NDUFAF6, NDUFS1, NECAB1, NFAT5, NFE2L1, NHERF1, NINL, NOL11, NONO, NPAS3, NPEPPS, NPHP3, NPLOC4, NPM1, NRAS, NRG3, NRIP1, NRP1, NSD1, NT5C2, NUCKS1, OLA1,
ORAI2, OTUD7B, OXA1L, P4HB, PABPC1, PAPOLA, PARP8, PBX1, PCYOX1, PDIA4, PDS5A, PFDN4, PHF3, PIEZO1, PKM, PKN2, PLAT, PLEKHA6, PLEKHH1, PLXNA4, POGZ, POLR2L, POTEF, PPM1D, PPM1E,
PPM1G, PPP1CB, PPP1R9A, PPP3CA, PPP4R2, PPP6R1, PPP6R2, PREX1, PRKCSH, PRKG1, PRRC2B, PSMA4, PSMA7, PSMB5, PSMD12, PSMD2, PSMD6, PSPC1, PTGES2, PTMA, PTPRF, PUM2, PUM3, R3HDM1, RAB10,
RAB2A, RAB3D, RAB6A, RABGAP1, RALGPS1, RAPGEF2, RASSF8, RBBP6, RBBP8, RBM3, RBM6, RBMX, RDX, REEP5, REPS1, REST, RGS17, RHOBTB3, RMND5B, RNASE1, RNF115, RNF4, ROCK1, RPL10A, RPL11,
RPL12, RPL13A, RPL21, RPL27, RPL28, RPL3, RPL30, RPL31, RPL32, RPL35A, RPL36, RPL37A, RPL38, RPL5, RPL6, RPL7, RPL7A, RPLP0, RPLP1, RPLP2, RPN2, RPS10, RPS11, RPS12, RPS13,
RPS16, RPS17, RPS18, RPS19, RPS2, RPS27, RPS29, RPS3, RPS3A, RPS5, RPS6, RPS8, RPSA, RSL24D1, S100A10, S100A11, SAPCD2, SBNO1, SCARB1, SDC1, SDF4, SEC23IP, SEL1L, SENP5, SERF2,
SERP1, SERPINA2, SESN2, SET, SETD2, SF3B1, SFTPA2, SFXN5, SGMS1, SHISA9, SHOC2, SIPA1L3, SKP1, SLC12A2, SLC25A29, SLC25A5, SLC30A6, SLC39A6, SLC39A9, SLC6A4, SLC7A2, SLTM, SMAD5, SMARCA5, SMC4,
SMIM44, SMURF1, SNX27, SNX4, SORT1, SOS1, SOS2, SPDEF, SPECC1, SPPL2A, SPTBN1, SRGAP1, SRP54, SRPK1, SRSF3, SSBP2, ST3GAL1, ST8SIA4, STRBP, SUCO, SUMF2, SVIL, SYCP2, SYNCRIP, SYTL2,
TAX1BP1, TBC1D9B, TBX2, TCF25, TFDP2, TGOLN2, TM9SF3, TMEM120B, TMEM131, TMEM64, TMSB10, TOB1, TOP6BL, TPM3, TRAPPC6B, TRIM25, TRIM33, TRIP12, TRPM7, TRRAP, TSC22D2, TSG101, TSGA10, TUBA1B, TUBB,
TUG1, UBE2D2, UBE2H, UBE3A, UBE4A, UBL4A, UBR3, UGCG, ULK1, USP32, USP42, USP8, VAMP8, VEZT, VGLL4, VIRMA, VPS13B, VPS72, WDR1, WDR26, WIPF1, WWC1, WWOX, WWP1, XIAP,
XPR1, XRCC5, YIPF4, YME1L1, YWHAB, YY1, ZBTB7A, ZDHHC3, ZFAND3, ZFHX3, ZKSCAN1, ZMAT3, ZMIZ1, ZMPSTE24, ZMYM5, ZNF106, ZNF107, ZNF217, ZNF43, ZNF652, ZNF75D, ZNFX1, ZNHIT1, ZNRF3

Down-regulated or lower (498):
JMJD1C, RNGTT, WDR62, MCM9, INSR, NAALADL2, SENP2, MMS22L, MEF2A, LCLAT1, ABL1, HEXA, CAMK1D, MICU1, EPHA6, TMPRSS4, CFAP44, CD81, COA8, AGTPBP1, CRIM1, ARSG, GPC6, CSTPP1, SUMF1,
SETD5, PCBP3, EGLN1, SGPP1, FBXW4, FAM120B, ZC3H13, CHD6, LAPTM4A, THSD4, NXNL2, DIP2B, DSPP, PBX3, PRLR, AVL9, CACNG4, CCSER1, COBL, RPL36A, BMP7, PER2, TFF1, ARB2A, SPIDR,
PARN, DEPTOR, MAP3K14, KCNK1, SRGAP2B, FANCD2, SLC41A2, POLR2A, GRID1, ANXA4, PPFIA1, AGO2, BLTP3A, ERLEC1, EPHA7, ITGB1, PARD6B, IMMP2L, WWTR1, NEDD8, CTBS, PAWR, AGR2, RPRD2, SYNE2,
ERBB4, LNPK, SLC25A2, GREB1, EIF4G3, RGS3, GLG1, ANK3, CD99L2, PLXDC2, PMEPA1, ILRUN, MAP3K20, WDPCP, TBC1D5, LETMD1, ELOVL6, TASP1, TPT1, DDX46, MAPKBP1, MAGI3, SPTSSB, RAD51B, AHNAK,
ZNF407, N4BP2L2, ERRFI1, RNF130, STARD10, NMD3, PDE8A, UBAC2, SCAMP2, TPBG, PIBF1, POM121C, AK1, ITGB5, HDAC8, DENND4C, GNGT1, TMEM135, RABGAP1L, CUL3, HSP90AB1, SLC35F2, CDC37, SQLE, VPS13C,
SAMD12, KHDC4, UGDH, PLCB1, FCHSD2, TIAM1, SSH2, PRKCA, RGS6, FGF12, FBXL17, HSPH1, LYPD6, ESRP1, GLCE, PLEKHA5, LRMDA, PCDH7, ZNF148, SCUBE2, CKAP5, AKAP9, GNAQ, TUBD1, GULP1,
EPB41, PPIP5K2, CAV1, SCD, PHACTR4, NRCAM, FRYL, ATXN1, LDLRAD3, GPBP1, MYO16, MKLN1, AMFR, NF1, RAB22A, CLSTN1, SMG1, MRTFB, FOXP1, BMPR1A, EXOC4, WBP1L, TOP2A, GNA12, HNRNPC,
MCCC2, TNRC18, EMP2, ERI3, MUSK, EPS15L1, NSD2, TOR1AIP2, PRKDC, MAML3, DHX32, CMC2, H4C3, SIPA1L2, KRT18, HACD2, R3HDM2, TPM4, CENPP, KIAA1958, FDPS, SLC7A1, LONP2, CADPS2, MACROD2,
EYA3, CD9, MORC3, SPPL3, ZBTB20, KPNA2, PIK3CB, EIF4B, DHDDS, CLIC1, CCDC6, SHLD2, DSTN, KDM7A, IGFBP5, FAM168A, COMMD10, DNAJB11, KRT19, AMZ1, NPNT, SLC38A2, SLC24A3, DNM1L, FANCI,
BCAS3, SACK1B, SEM1, SLC2A10, CAPN7, LRBA, BRIP1, RUNX1, STAT1, LIN7A, TBL1X, PATJ, DYM, FKBP4, MAP2K5, B4GALT1, CLIC4, DIS3L, IGF1R, TPD52L1, ADGRG6, MAML2, JARID2, CEP350, CNPY3,
CPSF6, ANKS1B, ISOC1, RBL1, EZR, IRX3, SRBD1, RERE, FBXW11, SNX29, GFRA1, CEMIP2, ITGB4, XPO1, CDH18, KIAA1217, GNG5, SFMBT2, PLOD2, SYDE2, IFITM3, LYPLA1, CAPZB, TPR, CIP2A,
POLK, LDLR, BMPR2, H6PD, COA1, PDE7A, TMEM164, RNF13, KLF6, G2E3, FER, SND1, DTNB, ST3GAL3, STAT2, SH3RF1, FXYD3, RRBP1, ATXN7L1, TANC2, NUP35, DNAJC1, ABCA5, ABHD17C, SIPA1L1,
ARHGAP5, ZNF609, ANXA7, ZFAND6, ZMYM2, NUCB2, TRAP1, DLC1, RBM23, NBAS, ADCY1, DSCAM, SMAD3, CLASP2, SMYD3, MLLT10, SLF1, MYO10, RBM47, SHMT1, OSGIN2, RIPK1, TSC22D1, IFI27, GSK3B,
MBTPS1, SON, MARCHF7, DOP1A, IFT74, DPP8, RABEP1, ACACA, ARMC9, FAM168B, TRAPPC9, M6PR, ABCC5, TXN2, OSBPL1A, MARK3, NUBPL, GNB1, VAV2, DIDO1, PCBP2, NTN1, BRMS1L, ACYP2, PARD3,
HEATR1, THBS1, TMED10, TOR1B, LARGE1, NHSL1, BTAF1, MUC5B, FOXO1, FMN1, ITGA3, RUSC2, TRAM1, DDAH1, CCDC14, CAMK2D, NR3C1, THOC7, UNC93B1, TRIO, AMMECR1, SLC25A25, SLC22A23, TBC1D9, RBL2,
CHD8, NEMF, HMCN1, MORF4L1, TIPIN, MYO6, HIF1A, NGLY1, SLC44A1, SKA2, TEAD1, VCL, NBEA, TANK, LNX1, SEMA3C, FGD4, INPP4B, ABCA12, RXYLT1, CYRIB, SENP7, OSBPL8, RSF1, ARF4,
STK24, ZCCHC8, HDAC4, SUPT3H, ELP2, STC2, IFI6, CTNNA3, GMDS, DIAPH2, ATAD2, CEACAM6, AREG, MFN2, NR6A1, VPS41, MAP2K4, CERT1, CCT2, PDCD4, MAP3K1, PPP1R13B, REV3L, SDK1, NAP1L1,
PPIB, TAPBP, SAFB, STIL, ATP5MC1, PDSS2, DDB2, GOLPH3, ATM, YTHDF2, CELSR2, MALRD1, SPATA17, ANKIB1, MAP7, FCF1, ITGAV, DPY19L4, UTP20, MIDEAS, TRPS1, GPATCH8, SUPT20H, BCAS4, ZNF398,
ZBTB4, GATA3, XRN1, CCNY, ARHGEF28, DAPK3, PAN3, KLHL8, ATG10, CCDC170, ATP8A2, IRS2, ASAP1, MACROD1, RAP1GDS1, NCAM2, DNAJC15, ALPK1, USP9X, ATRNL1, BBS9, MBTD1, ACTR3, CHD1L, HIVEP3,
KDM2B, IDH2, SLC4A7, LSM14A, CCNL1, PCNX4, SULF2, ELAPOR1, MCU, VMP1, PLEKHF2, NEO1, ZNRF1, TIPARP, COX19, CCDC125, TAC4, RAB31, ERH, KDM5B, UVRAG, LPP, SENP6

Set: MCF7 LENALIDOMIDE 100NM 24H
